Organism: Homo sapiens
Source: Harmonizome dataset Carcinogenome Chemical Perturbation Carcinogenicity Signatures
Set type: small molecule perturbation
Association: gene-small molecule perturbation associations by differential expression of gene following small molecule perturbation
Measurement: gene expression by L1000 assay

Increased expression (272):
HMOX1, ABHD6, PEX11A, WFS1, USP6NL, TXNRD1, NOSIP, ABCC2, SQSTM1, RPP38, GLRX, GADD45A, GCLC, STEAP1, CCDC15, HGD, NUDT9, GLDC, ABCB6, TIMM8B, PUS3, TYW1, KEAP1, SECTM1, ADGRG2,
NKX2-2, LGALSL, FAM169A, BOLA1, TPD52L2, SLC25A16, MERTK, HBB, UGDH, CYP1A1, GCLM, ABHD4, SLC15A2, DKK1, GLG1, ATMIN, COL4A1, CTSL, ABHD5, RNF103, CRAT, AP1G1, SPATA2L, RAP1GAP, GNA15,
PRDX5, HECTD4, GSR, CDK5RAP2, HOOK1, YTHDF1, PCDHB16, OSGIN1, CYP26B1, MTTP, STX17, GPC1, ASPA, CALML5, PDF, GZMA, CFAP69, UBIAD1, NAMPT, FHOD1, GAK, HAVCR1, ABCB1, LNPEP, NCAPD3,
UCHL1, ZNF226, KLRC1, GZMH, CGREF1, GZMB, CROT, TTLL7, TDO2, SLC7A11, DDTL, THAP3, ATP13A2, ELL2, IFT25, ASPM, ANKRD11, KLRC4-KLRK1, ARAP2, KIAA0232, H2AX, CLIP2, TASOR2, SLC31A1, DDX10,
NMI, GAS7, OTUD3, OVCA2, FGF20, EPHA4, PPDPF, CD248, KCNE4, GMEB2, RAB15, GCFC2, IL2RB, COBL, AEN, RYR2, CLU, GGH, RBM15, ITM2A, NGLY1, OLAH, PM20D1, CDPF1, RWDD2A,
CCDC85B, CDC37L1, ZNF367, CX3CR1, ABCG2, PLSCR4, CBR3, DKK4, SLC7A6, GABARAPL1, NPY, HTATIP2, ZNF432, NSUN3, TRIM16, ZNF83, VPS11, ZNF419, COQ10B, ABCE1, ZFYVE21, OAS1, PF4V1, KYNU, ITPRID2,
SLC25A20, DENND3, ZMAT3, MTUS2, SAP30, PLIN2, PRKCB, HTD2, COL4A2, CHL1, MLLT11, RRM2, SLC36A1, NR0B1, PPM1H, BLVRB, TNFAIP6, MAPK1, LIN7B, SLC1A3, ABCA8, PFN2, NLRX1, CENPN, RDX,
PON2, ERVMER34-1, CD99, VPREB1, CRADD, ARHGAP17, LAMA2, COPS4, ADGRE2, EPHX1, STIMATE, LIPC, NAA15, SV2C, ARF6, NDRG3, BAG2, DDRGK1, DTX2, ACADVL, VCX3A, PTS, UBXN8, ZAP70, DNAL4,
PMVK, DBNDD1, DHX30, ALAS1, FIP1L1, SLBP, COL5A2, ATG14, CCDC90B, SH2B3, GYG1, BBS10, NQO1, MYO5A, DSG1, EXPH5, CCDC81, EIF4G3, TFPT, CYP3A4, TRIM52, ANO3, BICRA, CCNO, ANKH,
VPS45, CTSO, OLFML3, ACOX1, NSF, TLE2, MAGEA1, ZWINT, MAFB, CSAD, ABHD3, FKBP11, EDC4, DMTF1, SYNE3, ADGRA3, CCNA1, FGB, RCN1, FCGRT, BATF, ARID5B, WNT8B, ANXA1, ABL1,
REEP1, ZIC1, NDUFB2, SIRPG, NAGK, LRRC8E, SSX2, GATB, RNF114, LAMC1, IFNGR1, ATP6V1D, LAMB1, UBE2Z, RNF141, UBE4A, DTL, SLC2A8, VCPKMT, SERPINH1, ALG8, DROSHA

Decreased expression (251):
ZDHHC6, TNIP1, KRT14, HACD3, UFM1, NSDHL, ARID4B, OAT, CETN2, MAPKAPK3, POLG2, CLCNKB, PLAT, SSR4, BCAP31, WDR11, DHX40, PPP4C, VBP1, BUB3, ENPP2, BCL10, OBI1, DEPTOR, MSMO1,
RAP2C, DPP8, IDH3G, MRPS31, CYP2R1, MTRF1, AQP2, CLCNKA, EFL1, GADD45B, HIKESHI, TOX3, E2F2, BFAR, HTRA1, FAM3A, EMD, GTF2F2, MAGEF1, TAF2, INTS14, ATF4, TAFAZZIN, SDC4, INTS3,
ATP6V0A4, GABRP, RPL8, MAP2K1, GTF3A, EXOSC8, GPX3, AKR7A3, CDK8, NR0B2, PPP1R26, CRLF1, SPINK1, SUPT20H, CCNT1, PHF11, HOXA5, FARP1, SMAD7, SREBF2, MAT2B, MECP2, CMC4, PIBF1, PMM1,
MED4, CD24, ZDHHC4, FZD6, ABLIM1, NUDT15, RPL38, INSIG2, ZNF768, ABRAXAS2, MSN, SFRP1, TPPP3, ASCL1, PYCARD, ENY2, STN1, MED24, RERGL, DSCC1, SPINT2, ZNF185, MMS19, MCMBP, ST6GALNAC2,
CDK7, DDX19B, CTBP2, RCBTB1, EOLA1, PLCB3, SLC25A28, HDAC3, LPL, LRRC8D, RANBP17, PBX3, THSD7A, VCAN, NINJ2, OSGEPL1, ZNF821, SULT1C4, TSPAN12, SLC10A3, XRCC6, MPHOSPH8, FMNL3, CCL20, GPALPP1,
MXI1, SYT17, ABCG1, SCTR, EXT1, PEX2, USP3, DNALI1, GDI1, SNRPA, GOLPH3L, HS3ST3A1, PNPLA6, ZC4H2, RPS6, FCER2, KNTC1, SLC7A10, PDGFC, SLC27A3, POLR2M, CSNK1G3, AKAP11, NFE2L1, ARMC1,
RBM22, ZBTB18, LGR4, LRCH1, SIGLEC5, MPO, NKAIN1, UGT8, VAMP7, RPL10A, ZWILCH, FBXW4, CALB2, ZNF34, NONO, EFHD1, TUBGCP2, DBNDD2, RPL4, GSE1, EIF3L, ZC2HC1A, PLEKHA1, ADIPOQ, PADI1,
ATP5PB, ARAP1, HMGN4, DIXDC1, AMIGO2, RNF5, GFRA3, ICAM4, ZMYM4, CXXC4, CRYBG1, DHCR24, PKP4, DRAM1, TLK2, RAD21, PRDM4, ITM2B, CLDN18, KRT6A, ECHDC1, TGDS, COL4A3, ZMYM3, COL4A4,
PLXND1, CD5, MPST, VEZF1, MAGED2, RNF40, ESD, TFCP2L1, SARS1, CBY1, PEX11B, CNOT8, TRH, PSRC1, HAUS7, CNIH4, CEBPD, PARG, ALG5, CREBL2, PRR14, TRAF5, WWC2, WDR45B, SH2B2,
MAP4K4, NEUROG1, RPL12, VDR, SCD, NUP62CL, RMND1, ZDHHC13, PRODH, KCNJ1, PLIN1, APH1A, FSTL3, SSBP3, DKC1, EHF, NPM3, SMAD6, MTMR1, LIMS2, WBP4, PALM2AKAP2, SQLE, MSI1, NAV2,
FMR1

Gene set: CRCGN017_MCF10A.WT.HP_24H:O09
cytembena 11.15 um perturbation at 24 h in MCF10A.WT.HP (Carcinogenome)
